# BRD-A36074203_-666_A375_6.0_h_10.0_um

Organism: Homo sapiens
Source: Harmonizome dataset LINCS L1000 CMAP Signatures of Differentially Expressed Genes for Small Molecules
Set type: small molecule perturbation
Association: gene-small molecule associations by differential expression of gene following small molecule perturbation
Measurement: gene expression by L1000 assay

Increased expression (46):
- 1060P11.3
- ACSL1 (acyl-CoA synthetase long chain family member 1)
- AZGP1 (alpha-2-glycoprotein 1, zinc-binding)
- BCL11A (BCL11 transcription factor A)
- BIRC3 (baculoviral IAP repeat containing 3)
- CCDC86 (coiled-coil domain containing 86)
- CCR7 (C-C motif chemokine receptor 7)
- COBL (cordon-bleu WH2 repeat protein)
- CYTIP (cytohesin 1 interacting protein)
- DIPK1A (divergent protein kinase domain 1A)
- DOCK9 (dedicator of cytokinesis 9)
- EHF (ETS homologous factor)
- ENC1 (ectodermal-neural cortex 1)
- EXT1 (exostosin glycosyltransferase 1)
- GDF15 (growth differentiation factor 15)
- GOLGA8B (golgin A8 family member B)
- HOPX (HOP homeobox)
- IL6ST (interleukin 6 cytokine family signal transducer)
- IRS2 (insulin receptor substrate 2)
- LEF1 (lymphoid enhancer binding factor 1)
- LIMCH1 (LIM and calponin homology domains 1)
- LXN (latexin)
- MAOA (monoamine oxidase A)
- MET (MET proto-oncogene, receptor tyrosine kinase)
- NAV2 (neuron navigator 2)
- NQO1 (NAD(P)H quinone dehydrogenase 1)
- NT5E (5'-nucleotidase ecto)
- OAT (ornithine aminotransferase)
- PDE4B (phosphodiesterase 4B)
- PDGFRA (platelet derived growth factor receptor alpha)
- PDZRN3 (PDZ domain containing ring finger 3)
- PPP3CA (protein phosphatase 3 catalytic subunit alpha)
- PSD3 (pleckstrin and Sec7 domain containing 3)
- RHOBTB3 (Rho related BTB domain containing 3)
- SFRP1 (secreted frizzled related protein 1)
- SLC2A3 (solute carrier family 2 member 3)
- SLC31A2 (solute carrier family 31 member 2)
- SPRED2 (sprouty related EVH1 domain containing 2)
- ST3GAL5 (ST3 beta-galactoside alpha-2,3-sialyltransferase 5)
- TACSTD2 (tumor associated calcium signal transducer 2)
- TBC1D4 (TBC1 domain family member 4)
- TGIF1 (TGFB induced factor homeobox 1)
- TMPRSS2 (transmembrane serine protease 2)
- TRAF5 (TNF receptor associated factor 5)
- WASHC4 (WASH complex subunit 4)
- ZBTB18 (zinc finger and BTB domain containing 18)

Decreased expression (39):
AKR1B10 AKR1C3 ANXA1 AQP1 CADM1 CD24 CIRBP CLTB CRIP2 CX3CR1 DDX3Y EIF1 EIF1AY FABP4 FABP5 FADS1 FRZB GPX3 HMGCS1 IFI27 KDM5D MDK METRN MFAP4 PLCB3
PTN RBP1 RPS4Y1 S100A10 SCG2 SELENOP SLC16A3 SNX7 SPARCL1 SRC TFF3 THBS4 TUBB2A TUBB2B
